# DDX3Y

Organism: Homo sapiens
Source: CM4AI KOLF21J CRISPRi Gene Perturbation Atlas, Harmonizome

Up-regulated genes (233):
H3C13 GUCY1A1 DEFB131B OC90 HIGD1B KCNG2 PGA3 FNDC9 PCDHB14 MYOM3 NEUROD1 ARL5C NTHL1 PUS7L HK3 FAM240A TMEM131L IL17B SLC22A6 OR2AG2 FRMD7 CST11 SPINK4 SLC17A8 SIX2
ASTL MYH15 LDB1 RUFY4 TFRC RPS15A ADIPOR2 HBG1 ZNF296 C1QL2 H4C15 TAS2R19 ADCY3 MLANA FAM209B TAS2R5 CIMIP2C LAIR1 OLAH DMRTB1 DCP1B CDK15 YPEL4 CASP10 GPD1
DGLUCY PAPSS1 FKBP1C NUDT18 CLEC19A SYNE3 SKOR2 LIN28B GPR151 CMTM7 WNT16 SLC28A2 MYRFL SLC12A3 KCNA1 HSPA1L DGAT2L6 AKNAD1 LOC124903372 RAB7B IFIT2 BTC SLC22A16 NANOS3 FGF9
SOCS7 BLOC1S5 VWA3B OPALIN TEX35 PCDH15 C3orf22 IFNK PRSS37 IDUA LAPTM5 CAPN14 RBM34 ADAM12 AZGP1 CYP4F12 WFDC6 GPR157 C1orf141 CELA2B HLA-DPA1 CFI CUEDC1 SPINT4 SELP
AKAP14 ASB17 LRRC32 TSPAN9 AMBP CFC1 ARHGAP20 ENTPD8 OR7D2 PRR4 ESPN CYSLTR1 AVP ECPAS LOC107986837 PDE6C TMPRSS11D ATOH7 FLNC HTR3C FBXO40 C1orf162 OTP GINS2 CEACAM5
POU5F2 COQ4 ITGB3 SLFN12L ALAS2 SOWAHB BMPR2 PLIN4 MSLN C6orf89 MYEOV AMDHD1 ZBTB16 SH2D7 KLHL11 EXOC1L DNAH6 PCDHA5 FFAR2 FAM194C TBXA2R COXFA4L2 FAM20C TBC1D26 SLC35D3
H1-1 PCDHB9 TP53AIP1 GUCA1C LHX2 SLCO1C1 LOC124903233 ENPP6 SPDYE2B ERVV-1 CHRM4 SEC23A BLNK TMCO2 CCR6 KRTAP12-1 MS4A7 CCDC42 ST8SIA4 FAM3D TMEM31 TMEM40 TAX1BP1 COL13A1 SMIM32
OXCT2 KCNK3 SLC7A13 CYP2C8 AMER2 SLC39A12 MPPED2 CLEC18A MANBA TMPRSS5 B3GNT9 RTL5 ZFP57 ZAR1L GRIN2C GLOD5 CLMB RTBDN HUS1B WNT11 PIK3C2G PAK1IP1 FAM90A26 MAP3K9 IL2RA
GOLGA6L4 NACAD GPR26 GIPC3 ALPG ANKRD40CL TGM4 DNAJB13 TNFRSF6B AWAT1 OR10A3 FSCN2 NAT2 HMGB4 SLITRK1 TIGD6 C18orf63 ESAM DUXB NR2F1 PRSS21 HMOX2 PTCHD4 PNPLA1 GPR149
SLC46A3 TOP1MT SLC6A13 TEX38 GNAT2 OS9 CELA2A SLC38A8
